Organism: Homo sapiens
Source: Enrichr library LINCS L1000 Chem Pert
Set type: genes differentially expressed after treatment with a drug or compound
Resource: https://clue.io/

Up-regulated or higher (71):
- ACP1 (acid phosphatase 1)
- ADD3 (adducin 3)
- AGXT (alanine--glyoxylate aminotransferase)
- AICDA (activation induced cytidine deaminase)
- AKAP13 (A-kinase anchoring protein 13)
- ARHGAP28 (Rho GTPase activating protein 28)
- ATP1B1 (ATPase Na+/K+ transporting subunit beta 1)
- ATP2A3 (ATPase sarcoplasmic/endoplasmic reticulum Ca2+ transporting 3)
- BATF (basic leucine zipper ATF-like transcription factor)
- BET1 (Bet1 golgi vesicular membrane trafficking protein)
- C5 (complement C5)
- CA12 (carbonic anhydrase 12)
- CACYBP (calcyclin binding protein)
- CBFA2T2 (CBFA2/RUNX1 partner transcriptional co-repressor 2)
- CCL8 (C-C motif chemokine ligand 8)
- CD7 (CD7 molecule)
- CDK10 (cyclin dependent kinase 10)
- CENPC (centromere protein C)
- CHRDL1 (chordin like 1)
- CIAPIN1 (cytokine induced apoptosis inhibitor 1)
- CIZ1 (CDKN1A interacting zinc finger protein 1)
- CLCN7 (Cl-/H+ antiporter 7)
- CLN8 (CLN8 transmembrane ER and ERGIC protein)
- CLTA (clathrin light chain A)
- CMAS (cytidine monophosphate N-acetylneuraminic acid synthetase)
- COPS8 (COP9 signalosome subunit 8)
- CSNK1A1 (casein kinase 1 alpha 1)
- CYP2R1 (cytochrome P450 family 2 subfamily R member 1)
- DICER1 (dicer 1, ribonuclease III)
- DIMT1 (DIM1 rRNA methyltransferase and ribosome maturation factor)
- DSG2 (desmoglein 2)
- DSTNP2 (DSTN pseudogene 2)
- DYRK1B (dual specificity tyrosine phosphorylation regulated kinase 1B)
- EDA2R (ectodysplasin A2 receptor)
- EP400 (E1A binding protein p400)
- EZH1 (enhancer of zeste 1 polycomb repressive complex 2 subunit)
- FOXM1 (forkhead box M1)
- GNB5 (G protein subunit beta 5)
- HSPH1 (heat shock protein family H (Hsp110) member 1)
- ITGA4 (integrin subunit alpha 4)
- MAP2K2 (mitogen-activated protein kinase kinase 2)
- MEIS3P1 (Meis homeobox 3 pseudogene 1)
- MELK (maternal embryonic leucine zipper kinase)
- NALF2 (NALCN channel auxiliary factor 2)
- NAXD (NAD(P)HX dehydratase)
- NBR1 (NBR1 autophagy cargo receptor)
- NCR3 (natural cytotoxicity triggering receptor 3)
- NOTCH1 (notch receptor 1)
- NPEPL1 (aminopeptidase like 1)
- NR0B1 (nuclear receptor subfamily 0 group B member 1)
- NR0B2 (nuclear receptor subfamily 0 group B member 2)
- NR3C1 (nuclear receptor subfamily 3 group C member 1)
- NUPR1 (nuclear protein 1, transcriptional regulator)
- OAT (ornithine aminotransferase)
- PATJ (PATJ crumbs cell polarity complex component)
- PKLR (pyruvate kinase L/R)
- PLXNA1 (plexin A1)
- PPP1R14B (protein phosphatase 1 regulatory inhibitor subunit 14B)
- PTK2B (protein tyrosine kinase 2 beta)
- REEP4 (receptor accessory protein 4)
- RFPL2 (ret finger protein like 2)
- RGS5 (regulator of G protein signaling 5)
- RPA1 (replication protein A1)
- RPL18 (ribosomal protein L18)
- RREB1 (ras responsive element binding protein 1)
- RTN3 (reticulon 3)
- TGFB2 (transforming growth factor beta 2)
- TWF2 (twinfilin actin binding protein 2)
- WNT7A (Wnt family member 7A)
- WSB2 (WD repeat and SOCS box containing 2)
- ZSCAN32 (zinc finger and SCAN domain containing 32)

Down-regulated or lower (38):
- ZNF10 (zinc finger protein 10)
- DNTTIP2 (deoxynucleotidyltransferase terminal interacting protein 2)
- ATF4 (activating transcription factor 4)
- APOOL (apolipoprotein O like)
- ZYX (zyxin)
- ITGA6 (integrin subunit alpha 6)
- NHLRC2 (NHL repeat containing 2)
- CSGALNACT2 (chondroitin sulfate N-acetylgalactosaminyltransferase 2)
- APOA1 (apolipoprotein A1)
- ZSCAN16 (zinc finger and SCAN domain containing 16)
- ITGA5 (integrin subunit alpha 5)
- RAB11FIP2 (RAB11 family interacting protein 2)
- ZSCAN12 (zinc finger and SCAN domain containing 12)
- FSD1 (fibronectin type III and SPRY domain containing 1)
- DCAF8 (DDB1 and CUL4 associated factor 8)
- EIF4B (eukaryotic translation initiation factor 4B)
- DDR2 (discoidin domain receptor tyrosine kinase 2)
- BAHD1 (bromo adjacent homology domain containing 1)
- NVL (nuclear VCP like)
- ACOT9 (acyl-CoA thioesterase 9)
- ZZEF1 (zinc finger ZZ-type and EF-hand domain containing 1)
- FAM234B (family with sequence similarity 234 member B)
- ZNHIT2 (zinc finger HIT-type containing 2)
- ZNF783 (zinc finger protein 783)
- PLK1 (polo like kinase 1)
- ARG2 (arginase 2)
- TP53BP1 (tumor protein p53 binding protein 1)
- ZNF79 (zinc finger protein 79)
- TOMM70 (translocase of outer mitochondrial membrane 70)
- AAK1 (AP2 associated kinase 1)
- ZNHIT6 (zinc finger HIT-type containing 6)
- ZPBP (zona pellucida binding protein)
- APEH (acylaminoacyl-peptide hydrolase)
- HLA-DRA (major histocompatibility complex, class II, DR alpha)
- CCNC (cyclin C)
- MBNL1 (muscleblind like splicing regulator 1)
- USP22 (ubiquitin specific peptidase 22)
- CPNE6 (copine 6)

Set: CPC010 HCC515 6H-BRD-A84524947-10.0
